Organism: Homo sapiens
Source: Enrichr library LINCS L1000 Chem Pert
Set type: genes differentially expressed after treatment with a drug or compound
Resource: https://clue.io/

Up-regulated or higher (116):
NT5E, SELENOP, TM4SF1, CCPG1, TCFL5, PTPRK, SMAD3, IFI6, ABCA5, GRB7, NUPR1, IDS, KLK5, EFNA1, GPR137B, GRAMD1C, GOLGA8B, DDX3Y, HSPA1A, ANXA4, BHLHE41, ALDH5A1, BACE2, IL20RA, CCNG2,
SHFL, DEPP1, CRIM1, DYNLT3, BTG1, ASAH1, MVP, MUC16, ANXA1, PLA1A, AMIGO2, WDTC1, MAFF, IGBP1, ERBB2, ACSL5, VEGFA, GOLGA8A, OPTN, PRSS23, VDAC1, RPS4Y1, PLSCR4, FOXN3, TNFSF10,
EDN1, TPP1, ERBB3, MEIS1, JAG1, GNB5, RAP1GAP, MXI1, KRT23, LDLR, GSTT1, TIMP1, INSIG2, LXN, PERP, PROM1, FOXO4, CYP4B1, RAB40B, YPEL5, OAS1, HNMT, GATA2, IFI27, BEX1,
REEP1, DAB2, CRISP3, LGALS8, SH3BGRL, TMC5, HERPUD1, SYBU, SEL1L3, CCN2, EIF1AY, OSBPL10, HSD17B2, CLIC5, WLS, SPINK1, SFXN3, BNIP3L, RNASET2, ADIRF, WIPI1, LEPROT, AP1G2, TSPAN8, TIPARP,
CAST, C14orf132, PRUNE2, SKAP2, CALCOCO1, PLAAT3, TXNIP, SCGB2A1, GOLGA8H, TACSTD2, DDX17, LGALS3, SLC30A1, MTSS1, ARHGAP29, IRS2

Down-regulated or lower (76):
- GABBR2 (gamma-aminobutyric acid type B receptor subunit 2)
- NTRK2 (neurotrophic receptor tyrosine kinase 2)
- CD320 (CD320 molecule)
- TMEM158 (transmembrane protein 158)
- TTK (TTK protein kinase)
- UCHL3 (ubiquitin C-terminal hydrolase L3)
- BLMH (bleomycin hydrolase)
- ROBO1 (roundabout guidance receptor 1)
- MAL (mal, T cell differentiation protein (MAL blood group))
- MCM4 (minichromosome maintenance complex component 4)
- PDSS1 (decaprenyl diphosphate synthase subunit 1)
- OIP5 (Opa interacting protein 5)
- MCM10 (minichromosome maintenance 10 replication initiation factor)
- SKP2 (S-phase kinase associated protein 2)
- DTL (denticleless E3 ubiquitin protein ligase adapter)
- IGL (immunoglobulin lambda locus)
- TSR1 (TSR1 ribosome maturation factor)
- JAM3 (junctional adhesion molecule 3)
- EIF1AX (eukaryotic translation initiation factor 1A X-linked)
- GTPBP4 (GTP binding protein 4)
- GINS2 (GINS complex subunit 2)
- NUP98 (nucleoporin 98 and 96 precursor)
- MRTO4 (MRT4 homolog, ribosome maturation factor)
- LMNB2 (lamin B2)
- TRIP13 (thyroid hormone receptor interactor 13)
- H2AX (H2A.X variant histone)
- POLE2 (DNA polymerase epsilon 2, accessory subunit)
- PMP22 (peripheral myelin protein 22)
- BIRC5 (baculoviral IAP repeat containing 5)
- NRIP3 (nuclear receptor interacting protein 3)
- SCARB1 (scavenger receptor class B member 1)
- PRPF4 (pre-mRNA splicing tri-snRNP complex factor PRPF4)
- GRWD1 (glutamate rich WD repeat containing 1)
- RRM2 (ribonucleotide reductase regulatory subunit M2)
- DLGAP5 (DLG associated protein 5)
- CCNA2 (cyclin A2)
- AURKA (aurora kinase A)
- NUSAP1 (nucleolar and spindle associated protein 1)
- CDC6 (cell division cycle 6)
- CXCR4 (C-X-C motif chemokine receptor 4)
- ODC1 (ornithine decarboxylase 1)
- IFRD2 (interferon related developmental regulator 2)
- ZWINT (ZW10 interacting kinetochore protein)
- DBF4 (DBF4-CDC7 kinase regulatory subunit)
- PRC1 (protein regulator of cytokinesis 1)
- MMP12 (matrix metallopeptidase 12)
- PLK1 (polo like kinase 1)
- CDC20 (cell division cycle 20)
- PBK (PDZ binding kinase)
- PDZRN3 (PDZ domain containing ring finger 3)
- SRM (spermidine synthase)
- FAM216A (family with sequence similarity 216 member A)
- SFRP1 (secreted frizzled related protein 1)
- CDC42 (cell division cycle 42)
- TYMS (thymidylate synthetase)
- UBE2S (ubiquitin conjugating enzyme E2 S)
- CKS2 (CDC28 protein kinase regulatory subunit 2)
- GATA3 (GATA binding protein 3)
- CENPU (centromere protein U)
- LTF (lactotransferrin)
- ENPP2 (ectonucleotide pyrophosphatase/phosphodiesterase 2)
- CHEK2 (checkpoint kinase 2)
- TRBC1 (T cell receptor beta constant 1)
- TNC (tenascin C)
- MMP3 (matrix metallopeptidase 3)
- RRM1 (ribonucleotide reductase catalytic subunit M1)
- IL1R2 (interleukin 1 receptor type 2)
- RFC3 (replication factor C subunit 3)
- CIT (citron rho-interacting serine/threonine kinase)
- IGKC (immunoglobulin kappa constant)
- MCM6 (minichromosome maintenance complex component 6)
- MRPL20 (mitochondrial ribosomal protein L20)
- KIF20A (kinesin family member 20A)
- GINS1 (GINS complex subunit 1)
- CDC25A (cell division cycle 25A)
- FABP5 (fatty acid binding protein 5)

Gene list: LJP005 HT29 24H-linsitinib-10
